Set: CPC008 A375 6H-mls-0454415.0001-10.0
Species: Homo sapiens
Database: Enrichr library LINCS L1000 Chem Pert
Set type: genes differentially expressed after treatment with a drug or compound
Resource: https://clue.io/

Up-regulated or higher (18):
- ACO2 (aconitase 2)
- ACTL8 (actin like 8)
- ADD3 (adducin 3)
- AGRN (agrin)
- ATP6V0C (ATPase H+ transporting V0 subunit c)
- BTBD3 (BTB domain containing 3)
- BUB1 (BUB1 mitotic checkpoint serine/threonine kinase)
- C6orf62 (chromosome 6 open reading frame 62)
- CCDC81 (coiled-coil domain containing 81)
- CCNC (cyclin C)
- CD320 (CD320 molecule)
- CD36 (CD36 molecule (CD36 blood group))
- CREM (cAMP responsive element modulator)
- DCAF11 (DDB1 and CUL4 associated factor 11)
- EHD3 (EH domain containing 3)
- ERBB3 (erb-b2 receptor tyrosine kinase 3)
- OAT (ornithine aminotransferase)
- PXN (paxillin)

Down-regulated or lower (22):
COPS7B ZNF132 ZNHIT3 DR1 APPBP2 BCKDHB DMAC2 ZWILCH CALY TAPBPL GNAT1 ZSWIM1 VIPAS39 GP2 APMAP ADH5 DKFZP434A062 COPS8 PPWD1 ASMTL AMDHD2 ZSCAN2
